GSE131887 1 V 2 DOXYCYCLINE MOUSE
Mus musculus, Enrichr library RummaGEO DrugPerturbations 2025

Study: GSE131887
Set type: genes differentially expressed after treatment with a drug or compound
Resource: https://rummageo.com/

Up-regulated or higher (345):
Mpi, Hapln4, Slc39a10, Aldh4a1, Rbfox3, Zfp365, Hectd1, Ap2m1, Anks1b, Trim37, Dcun1d3, Golga4, Zfpm1, Rabgap1, Tmem161b, P4ha3, Map1lc3b, Imp4, Med14, Stk39, Mff, Sh3gl2, Pcsk2, Tsr2, Klhl7,
Stmn3, Vps33a, Akap9, Fam13a, Acbd5, Slc35f6, Pdcd4, Mycbp2, Capn9, Mapk1, Pdxk, Ecpas, Ttll7, Wdfy1, Dnm1l, Sptan1, Pygb, Sdc3, Tmem106b, Tm9sf4, Kifc3, Svop, Eif2ak3, Osbpl2, Spmip3,
Gpr158, Dnajc6, Dad1, Slc49a4, Ppm1l, Mrtfb, Azin2, Tsku, AW554918, Myrf, Fbxw11, Rev3l, C1qtnf1, Prkaa2, Amph, Flrt1, Kpna6, Nkiras1, Ahi1, Slc4a7, Aco2, Cyb5a, Pip4p2, Map7d2, Ptdss1,
Calm1, Shc2, Dok6, Slc9a9, Polr2b, Mmgt1, Abce1, Efr3a, Bltp1, Pipox, Brwd3, Fgl2, Col16a1, Cux2, Bend6, Sdcbp, Tbce, Tspyl4, Atg16l1, Dapk1, Gsap, Iars1, Tmem9, Usp34, Gnai1,
Elapor1, Cox6b1, Apob, Slitrk1, Cd320, Neurod6, Rnf5, Galnt13, Cyth1, Coxfa4, Eml6, Ctnnd1, Pdlim5, Ddx21, Rwdd2b, Ccser1, Dctn4, Tars1, Ncor1, Llgl2, Slc41a2, Csad, Dcaf11, Ghrl, C2cd2,
Rab5b, Tmem41a, Atp6v0e2, Adgrg1, Zfp148, Ak5, Stxbp5l, St8sia1, Mtfp1, Eif2b4, Ptk2, Hsp90ab1, Otop3, Itpr3, Slc26a3, Dnajc22, Frmd3, Gdap1, Gne, B3galt1, Adam9, Slmap, Scp2, Agtpbp1, Fat4,
Ccdc167, Tgs1, Cacna2d1, Enpp5, Map7, Scn3b, Mpp1, Plxna2, Fam199x, Stk16, Nipsnap1, Mical1, Rcl1, Nedd4, Ddx31, Psmd7, Tbc1d13, Mien1, Rabif, Cask, Rufy3, Slc9d1, Trh, Sec31a, Unc79,
Hibadh, Slc35a5, Cox7b, Jakmip2, Armc9, Resp18, Tmem161a, Prdx2, Abcb7, Nsf, Mcf2l, Grm8, Psmd8, Slc1a4, Nhlrc3, Tmem255a, Zkscan1, Hltf, Tnr, Gc, Ddr2, Tceal3, Sgms2, Snap91, Polr3g,
Acox1, Thoc5, Apcs, Prdx5, Ndel1, Scn9a, Dusp1, Ank2, Ralgps2, Adk, Fbxl5, Pgrmc1, Pbx1, Clxn, Pcdha10, Commd6, Mcm3ap, Coro1a, Bicd1, Ccser2, Smim14, Fcsk, Sstr1, Dync1i2, Morf4l2,
Slc17a6, Mthfd2, Pank3, Cars1, Atp1a1, Ppp2r2c, Cdk5, Lin7c, Tmem184c, Gucy2c, Heatr5b, Mapk10, Zmynd11, Ttc3, Cttnbp2, Stk25, Ppt1, Tmem47, Zmpste24, Ints4, Prkaa1, Adam22, Slc33a1, Abat, Glo1,
Eya1, Apc, Shisal1, Nars1, Atic, St6gal2, Tmem33, Wnt4, Pja2, Kcnj3, Cul2, Gnl3l, Kcnh7, Cbr1, Tub, Clasp2, Smim45, Syt14, Taf9b, Chn2, Gng10, Rem1, Apbb1, Madcam1, Ahcyl2,
Map2k6, Tpm1, Smyd3, Wdr12, Ube2l3, Cop1, Ivd, Txnrd1, Txlng, Tbc1d14, Cln3, Cttn, Tvp23a, Smarca1, Lgr4, Arhgap35, Sgip1, Tacc1, H13, Dhx57, Wdr82, Gpr85, Tmtc3, Cln5, Ush1c,
Arhgef18, Homer2, Robo3, Cdc42ep4, Dmxl2, Ttbk2, Inpp5j, Vps37a, Evi5, Dgcr8, Pigk, Med23, Pip4k2a, Frmpd4, Amer2, Abcc5, Pcdha8, Dok4, Pgap1, Sod2, Prrx2, Pgd, Lman2, Fam171b, Cyfip1,
Tecr, Kif1a, Dapk2, Bmpr1a, Taar1, Atg4b, Lfng, Snx9, Erbin, Utp25, Ank3, Gpd1l, Dctn6, Cops8, Zfp618, Brinp3, Prkar2b, Calm2, Fgf18, Dock11

Down-regulated or lower (439):
Efcab3, Cyb5r1, Dnai4, Klf15, Itpkb, Egfr, Akna, Tsga10ip, Racgap1, Gabra4, Trim17, Ticrr, Mb, Lrp5, Mllt1, Tnn, H1f5, Prr11, Vars1, Grp, Itprid1, Ptprq, Ehmt2, Rtkn2, Marchf4,
Dnase1l1, Liat1, F13a1, Cyp4x1, Aldoa, Cln6, Dnai2, Zfp217, Mms22l, Vav2, Hjurp, Lrrc18, Dennd3, Relt, H1f1, Smc1b, Synpo2, Rhob, Grin2c, Itpr2, Nemp1, Ttyh1, Capn6, Zcchc24, Vegfa,
Trim39, Mafb, Nfkb2, Myo1e, Enkd1, Usp49, Brca2, Wfs1, Sez6l, Mtcl1, Lpcat2, Brpf3, Tmem182, Lifr, Marcksl1, Dbx1, Hmgn2, Prxl2a, Ppp1r3d, Atf3, Spats2l, Tfcp2l1, Plekhg2, Pou6f1, Macf1,
Srrm1, Sycp3, Dspp, Fus, Zfp711, Maml1, Cxxc4, Ush2a, Hsf4, Pdlim3, Ptger4, Grk3, Sp8, Ctc1, Dyrk2, ZNF395, Th, Unc13a, Cfap221, Adm, Sstr5, Vipr2, Ddit4, Gltp, Rasgef1b,
Cfap184, Eif3f, Chd7, Arrdc2, Ikzf1, Nphp4, Ubap2, Mmp14, Pdcl2, Kcnab3, Slc4a5, Pclaf, Rnf114, Pygl, Slc14a2, Angptl6, Hes1, Skap1, Flt4, Rasgrf1, Slc25a28, Vgf, Atf5, Tldc2, Areg,
Kif23, Kcnh2, Il1r2, Hmg20b, Kdm2a, Blnk, Lonp1, Tnfaip2, Fn1, Tshz3, Slc1a2, Nabp1, Npepl1, Ankrd33b, Adgb, Pimreg, Rarb, Grk6, Dlx2, Eno2, Gpr50, Kif22, Coq8b, Mfsd2a, Ccdc82,
Spint2, Grn, Vwa1, Cxcl13, Lrp2bp, Ccng2, Ncam2, Xdh, Gpc4, Nherf4, Msh5, Sox8, Kcnk9, Adcy7, Cd36, Scarb1, Cdk2, Adcy1, Spc24, Kif1c, Bnip1, Otof, Enpp1, Cebpa, Ano1, Pappa,
Tbc1d9b, Tapbp, Pdxp, Elmo1, Col14a1, Gtpbp2, Slit2, Fbxo5, H2ac4, Steap1, Foxm1, Pter, Tmc4, Trim56, Ube2z, Mnx1, Galnt18, Stk32a, Plekhg4, Incenp, Bicc1, Ccne1, Adora2a, Drc4, H1f4,
Insm2, Rfwd3, Cep72, Tmod1, Ctso, Jcad, Rbl1, Dmbx1, Vwa7, Aurkb, Tcf7, Cdh23, Git1, Npy2r, Nlrc5, Gck, Map4k2, Sorl1, Adamtsl3, Pcdh17, Irf8, Dsg2, Nrk, St3gal5, Llgl1, Ms4a14,
Trpc5os, Vgll1, Slc16a6, Igsf8, Tc2n, Cpn1, IFI27L2, Hpse, Muc4, Flt3l, Rigi, Prss48, Rdm1, Cntrob, Pkp1, P2rx3, Rasa3, Satb1, Gnb2, Clspn, Fkbp9, Spink13, Derl3, Ksr1, Npy,
Myh4, Pkmyt1, Ror2, Neurl4, Cdh22, Tlr4, Sapcd2, Mrpl54, Pdhx, Cchcr1, Prkce, Nmu, Dmrta1, Cryl1, Lsr, Hhip, Trib3, Slc26a8, Cyb5r2, Hfe, Fam161b, Wwtr1, Dhx58, Prc1, Usp42,
Ca13, Enpp3, Myom2, Mpdu1, Steap3, Pitpnm2, Haspin, E2f8, Fam43a, Pappa2, Bend4, Egln3, Mamdc2, Foxh1, Igsf11, Tubg1, Rhno1, Pbxip1, Zcwpw1, Phf12, Fam193a, Dhrs2, Grid2ip, Chic1, C1ql3,
Tmem107, H3c13, Pigv, Pdlim1, Card10, Camk1d, Apobr, Igfbp5, Ero1b, Col13a1, Slit3, Odf2, Bmp1, Asf1b, Exph5, Ptx4, Edem1, Baiap2l1, Rfc5, Ska1, Snx25, Cox6a2, Dpf1, Cntln, Txnip,
Reck, Ofd1, Prkd2, Cds1, Dnm2, Dnase2a, B3galt5, Nfatc2ip, Rxfp2, Gabrr1, Sf1, Wnt7b, Rtp4, Olfm4, Dio3, Adipoq, Atp2c2, Lyve1, Gip, Kdm2b, Cfap20dc, Ccn1, Krt27, Pask, Ankrd34c,
Trim66, Axin2, Oas3, Plekhh3, Pdlim4, Pxmp2, Espl1, Mycbpap, Glb1l3, Gbe1, Cgas, Zbtb42, Atp12a, Ankle1, Kcnk2, Cimap1b, Ncapd2, Tes, Pdyn, Trhde, Rps6ka2, Mat1a, Smagp, Igfbp2, Hdc,
Anxa4, Mamld1, H2az2, Cdon, Tk1, Limd2, Plcb2, Tubb4a, Slc7a11, Wnt1, Slc38a1, Krt13, Lama1, Igfbpl1, Slc30a2, Bsg, Mrc2, Plk1, Rbp4, Scara5, Myh15, Ece1, Chrna4, Ucp2, Irf9,
Itgad, Kdm6b, Nol3, Kcnk5, Aff1, Rnasek, Atp10a, Lgals9, Ndn, Sele, GZMH, Ncaph, Donson, Ern1, Unc13b, Tcp11, Kcnf1, Taf1d, Irf7, Fzd8, Fbxo44, Niban1, Atp13a5, Esx1, Itga2,
Pycr2, Nqo1, Pex5l, Ptgs2, Tgm6, Filip1, Cd164l2, Entpd3, Ky, Rgs3, Glipr2, Ppp1r16b
